CPC004 A375 6H-amsacrine-10.0
Homo sapiens, Enrichr library LINCS L1000 Chem Pert

Set type: genes differentially expressed after treatment with a drug or compound
Resource: https://clue.io/

Up-regulated or higher (128):
ABLIM1, ADCY2, AGO2, APMAP, APOE, APOOL, AQP1, ARHGAP33, ARHGAP35, ARL4A, ARL6IP1, ARL6IP4, ARSD, ATF1, ATP11A, ATP1A1, ATP2A3, ATP2B3, ATP2C1, ATXN10, ATXN2L, B3GALT4, BCL2L13, BCLAF1, BCR,
BTF3P11, C11orf71, C6orf47, C6orf62, CALCRL, CALU, CAPN10, CARHSP1, CARMIL1, CCDC59, CCND2, CCR9, CD4, CD44, CDC14B, CEP72, CERS4, CHD8, CLDN7, CLEC16A, CLINT1, CLN8, CYP2A7, DCAF11, DGCR6L,
DHRS7, DLEC1, DOCK9, DSG2, DUSP6, EIF4E, ELAVL2, EMC7, EN1, ENC1, ENPP1, EPB41L3, EPHX2, FAIM, FOXC2, FZD3, FZD9, GGA2, GGCX, GNL3L, GPR107, GTF2H2B, H2AX, HEMK1, HLA-DRA,
HNF4G, HNRNPH3, HOMER2, HTR5A, HYMAI, IGFBP1, IGSF9B, IL16, INF2, IRS4, JPT2, KIF18B, KIF2A, KIF5C, LAP3, MARS1, NABP1, NFIB, NOP14-AS1, NOS3, NOX4, NPM1, NR0B1, NR0B2, NR1H2,
NR2E3, PATJ, PHKB, POLR1C, POLR1HASP, PRCP, RAP1GAP, RASGRF1, RGS9, RTN3, STXBP1, SYK, TCERG1, TERF2IP, TMEM230, UBQLN2, UTP14A, XBP1, ZNF839, ZNF84, ZNF93, ZNHIT1, ZNRF4, ZP2, ZPBP,
ZRSR2, ZSCAN12, ZYX

Down-regulated or lower (80):
ZNF365, ESRRA, SEC61A2, LINC01565, H2BC5, DAXX, BABAM2, GPATCH3, MSH6, REEP4, ASMTL, PKLR, ACTR5, RFX5, NSDHL, CREBBP, STAT5B, ATG12, CAPNS1, GFI1B, ST7, HBB, ATXN7L1, EZR, ANKRD12,
BGN, MIA2, PLSCR1, HOXB8, OR10J1, HSPA1A, BIRC5, EBP, ACOT7, ABCC8, GNB3, GDI2, ATP5MG, OXCT1, ARHGEF2, GOSR1, ARHGAP25, DDR2, CD81, CLU, ZC2HC1C, ANKRA2, PGRMC1, GPLD1, CUL4A,
EGFR, CREB1, MELK, CCDC33, KEAP1, LSR, HSPH1, VCAN, CCL5, GABRR2, COQ8A, ATP2A3, RREB1, CTNNA1, POP4, DBR1, NGRN, ASB1, RPA1, STK10, AP3S2, ENOPH1, CYP1A1, COG7, NPEPL1,
ASPHD1, BEX4, SOX11, ABCC6, CDC16
